BRD-K64890080_BI-2536_HT29_24_h_3.33_um
Homo sapiens, Harmonizome dataset LINCS L1000 CMAP Signatures of Differentially Expressed Genes for Small Molecules

Set type: small molecule perturbation
Association: gene-small molecule associations by differential expression of gene following small molecule perturbation
Measurement: gene expression by L1000 assay

Increased expression (109):
- 1060P11.3
- ABCB6 (ATP binding cassette subfamily B member 6 (LAN blood group))
- ABCC5 (ATP binding cassette subfamily C member 5)
- AKR1C1 (aldo-keto reductase family 1 member C1)
- AKR1C2 (aldo-keto reductase family 1 member C2)
- ALDOC (aldolase, fructose-bisphosphate C)
- AMDHD2 (amidohydrolase domain containing 2)
- ATF3 (activating transcription factor 3)
- ATP1B3 (ATPase Na+/K+ transporting subunit beta 3)
- ATP6V0E1 (ATPase H+ transporting V0 subunit e1)
- ATP6V1G1 (ATPase H+ transporting V1 subunit G1)
- BAG3 (BAG cochaperone 3)
- BIK (BCL2 interacting killer)
- BNIP3L (BCL2 interacting protein 3 like)
- CALM1 (calmodulin 1)
- CAP1 (cyclase associated actin cytoskeleton regulatory protein 1)
- CASP7 (caspase 7)
- CCDC92 (coiled-coil domain containing 92)
- CCK (cholecystokinin)
- CCNG2 (cyclin G2)
- CD36 (CD36 molecule (CD36 blood group))
- CDC25B (cell division cycle 25B)
- CDKN1A (cyclin dependent kinase inhibitor 1A)
- CEMIP2 (cell migration inducing hyaluronidase 2)
- CIRBP (cold inducible RNA binding protein)
- CLSTN1 (calsyntenin 1)
- COL2A1 (collagen type II alpha 1 chain)
- COMP (cartilage oligomeric matrix protein)
- CTSB (cathepsin B)
- CTSL (cathepsin L)
- CTSV (cathepsin V)
- CYP1B1 (cytochrome P450 family 1 subfamily B member 1)
- DAG1 (dystroglycan 1)
- DDX3Y (DEAD-box helicase 3 Y-linked)
- DEGS1 (delta 4-desaturase, sphingolipid 1)
- DUSP14 (dual specificity phosphatase 14)
- EGR1 (early growth response 1)
- ENPP2 (ectonucleotide pyrophosphatase/phosphodiesterase 2)
- FABP4 (fatty acid binding protein 4)
- FADS2 (fatty acid desaturase 2)
- FAM50A (family with sequence similarity 50 member A)
- FBXO21 (F-box protein 21)
- FDFT1 (farnesyl-diphosphate farnesyltransferase 1)
- FLRT3 (fibronectin leucine rich transmembrane protein 3)
- FOS (Fos proto-oncogene, AP-1 transcription factor subunit)
- FZD7 (frizzled class receptor 7)
- G6PD (glucose-6-phosphate dehydrogenase)
- GDI1 (GDP dissociation inhibitor 1)
- GLS (glutaminase)
- GM2A (ganglioside GM2 activator)
- GPNMB (glycoprotein nmb)
- GSN (gelsolin)
- H1-2 (H1.2 linker histone, cluster member)
- H2AC6 (H2A clustered histone 6)
- H2BC12L (H2B clustered histone 12 like)
- H2BC4 (H2B clustered histone 4)
- H2BC5 (H2B clustered histone 5)
- H3C10 (H3 clustered histone 10)
- HEXIM1 (HEXIM P-TEFb complex subunit 1)
- HSPA1A (heat shock protein family A (Hsp70) member 1A)
- HSPA6 (heat shock protein family A (Hsp70) member 6)
- IFI27 (interferon alpha inducible protein 27)
- IFI6 (interferon alpha inducible protein 6)
- INSIG1 (insulin induced gene 1)
- ISG15 (ISG15 ubiquitin like modifier)
- JAK1 (Janus kinase 1)
- JARID2 (jumonji and AT-rich interaction domain containing 2)
- KIF2C (kinesin family member 2C)
- KLK5 (kallikrein related peptidase 5)
- KRT15 (keratin 15)
- LAMP3 (lysosome associated membrane protein 3)
- LGMN (legumain)
- LSS (lanosterol synthase)
- MAF (MAF bZIP transcription factor)
- MAP1LC3B (microtubule associated protein 1 light chain 3 beta)
- MSMO1 (methylsterol monooxygenase 1)
- MYO1B (myosin IB)
- NEFH (neurofilament heavy chain)
- NQO1 (NAD(P)H quinone dehydrogenase 1)
- PINK1 (PTEN induced kinase 1)
- PLPP3 (phospholipid phosphatase 3)
- PPP3CA (protein phosphatase 3 catalytic subunit alpha)
- PTTG1IP (PTTG1 interacting protein)
- RAP2A (RAP2A, member of RAS oncogene family)
- RPS4Y1 (ribosomal protein S4 Y-linked 1)
- RRAGC (Ras related GTP binding C)
- RYBP (RING1 and YY1 binding protein)
- SC5D (sterol-C5-desaturase)
- SCD (stearoyl-CoA desaturase)
- SELENOP (selenoprotein P)
- SLC25A4 (solute carrier family 25 member 4)
- SNAP23 (synaptosome associated protein 23)
- SPINK2 (serine peptidase inhibitor Kazal type 2)
- SQLE (squalene epoxidase)
- STOM (stomatin)
- STXBP1 (syntaxin binding protein 1)
- SWAP70 (switching B cell complex subunit SWAP70)
- TDRD7 (tudor domain containing 7)
- TENT5A (terminal nucleotidyltransferase 5A)
- TFAP2C (transcription factor AP-2 gamma)
- TIMP3 (TIMP metallopeptidase inhibitor 3)
- TM7SF2 (transmembrane 7 superfamily member 2)
- TSPAN13 (tetraspanin 13)
- TUBB2A (tubulin beta 2A class IIa)
- TUBB3 (tubulin beta 3 class III)
- TXNRD1 (thioredoxin reductase 1)
- WASHC4 (WASH complex subunit 4)
- WIPI1 (WD repeat domain, phosphoinositide interacting 1)
- WWC3 (WWC family member 3)

Decreased expression (157):
SLC4A4, JADE2, IGKV4-1, RNASE4, C3, ATF1, TACSTD2, CP, PLAT, ABLIM1, REPIN1, RAB25, CASP1, CA12, TCIM, SLC1A3, ABCE1, CFI, TOMM70, S100A12, GUCY1A1, PDSS1, MCTP1, PRDX2, UBE2C,
KRT4, LOXL1, MCM5, GATM, TNFSF13, CRYZ, ECHDC2, SORBS2, NFE2L3, MYRF, MYC, ENC1, CXCL6, CDH2, TIMM9, KCNN4, S100A2, NIBAN1, TMEM176B, NME1, RHOBTB3, CFH, MRPL19, SRPRB, NAMPT,
SPRY2, EEF1AKMT3, TM4SF1, SRP72, MECOM, SLC29A1, IFITM2, XIST, ALDH1A1, PDE4B, IGFBP4, ELOVL6, PLBD1, UBE2E3, CTSH, ITK, FCGBP, PYCR1, FXYD5, SPRY1, TMEM176A, CDK4, TRBC1, SPATS2L, C7,
GPM6A, ANXA10, PLAAT4, EREG, TFPI2, MPZL2, TLR4, CDK14, SORD, METTL1, HSPB1, LMNB1, F12, HS3ST1, SLC35F2, IFITM3, POLE2, C1R, VCAN, TGM2, SMAGP, GSAP, EMP3, N4BP2L2, LTF,
NREP, GBP2, RARRES2, S100A9, MGST2, CAST, STEAP3, RPIA, SERPINA1, CHL1, GALNT12, BHLHE41, UNG, TNFAIP2, MXRA5, DPYD, IGF1, PAM, TRIP6, ADORA2B, MRPS30, IFITM1, ANK2, PPP1R9A, EGFR,
TCN1, C1S, TMEM109, MTHFD1, TAGLN2, LPAR1, PLPP2, CDK1, PTGS2, NDUFAF4, CXCL8, FHIT, MDK, KRT7, SNRPE, WEE1, MAL, ARHGDIB, DKK1, NME4, MRPL3, EMG1, EVL, ADGRE5, TRIM14,
DNAJC12, ANXA1, CDH6, TSPO, SCEL, SNRPD1, SEL1L3
